PCMTD2
Homo sapiens, Harmonizome dataset CM4AI KOLF21J CRISPRi Gene Perturbation Atlas

protein-L-isoaspartate (D-aspartate) O-methyltransferase domain containing 2.  (NCBI Entrez Gene Database, 55251)

Set type: gene perturbation
Association: gene-gene perturbation associations by differential expression of gene A following perturbation of gene B
Measurement: gene expression by RNA-seq

Increased expression (234):
HDC, CYP2E1, MAGEA4, RAX, SIRPB2, CLEC19A, APLN, OR2AG1, BMP8B, LYVE1, OLIG3, CD1D, CD19, CTRC, IZUMO1, DPF3, SLC22A14, P2RY2, MS4A6E, CD6, INHBB, CSRP3, CLEC12A, EQTN, LILRB3,
SIGLEC9, LRG1, LRRC61, HBZ, NAA11, PTK6, TMCO5A, TMC3, TMC2, KISS1R, SPX, SPAG6, GMNC, PARP10, RGPD3, ASB12, GABRA4, NUGGC, LYNX1, SP7, GCKR, POSTN, CYP4F12, GNAT3, OR1L8,
SLC10A4, FOXD1, LOC107986837, CPHXL, SPACDR, FLACC1, PLPP4, PLAAT2, GPRASP3, NSG2, CFAP65, GIPC3, ALDOB, ARMH2, CLEC20A, IHO1, COXFA4L3, CIMIP2C, ADAMTSL4-AS2, SYT15B, NOTCH2NLB, ZNF593OS, OR52P1, LHFPL7, PEAK3,
GLYATL1B, OTOS, OTOF, GBP6, GLIPR1L2, PLEKHD1, ZNF257, TBX6, LYLDT1, PGC, SCRT2, TMEM235, CATSPERD, OR8D4, OR10K1, ALG10B, GPR88, RAG2, AANAT, SIM1, RHCG, RD3, PLCZ1, ANO3, GATA1,
OSTN, PRDM6, KLHL31, KMO, OPRK1, DYDC1, C18orf63, HSD17B13, AQP4, HHLA2, GCOM1, ANKRD63, PTGIR, CLIC5, SCNN1B, TMEM132E, CD177, ZNF132, ANKRD62, ZMYND12, PLA2G4D, PMP2, MBOAT4, FBXO39, GLYATL3,
PTF1A, OAZ3, PAGE4, CDH17, CTSW, SOSTDC1, CISH, CSDC2, RBBP8NL, LMX1A, STRC, MB, ZNF750, TAPBPL, IL9R, SEC14L3, P2RX1, SIAH3, PCDHA13, EGR2, TTC16, NTF4, CHRNA6, BEAN1, CFB,
SDSL, ANKRD2, DUOXA1, CLCNKB, TMEM52B, THEM5, HTR4, MAGEC2, SLC34A3, ST18, LPA, PROM2, FRMPD1, GGN, MSANTD1, PPP1R3C, TOMM40L, PTGDR, HRC, KCTD11, CARNS1, PIK3C2G, PAQR6, GPR78, BTBD18,
ANKRD33, CHAD, WNT9A, POP1, PRRT3, TRPC6, TRPM3, ADGRD1, PRKDC, PKLR, ATRN, CFAP221, ELAVL1, HNRNPAB, ANO2, RINL, GSTM3, ACSL1, ALDH1A3, HTT, HTATIP2, SGPL1, SERP2, CFAP300, LTBP2,
HIGD1B, MRPL19, NDUFA9, MAP3K6, LTBR, ALOX12B, SLC25A5, CHP2, HEMK2, ADAP1, TRAF1, PRELID2, SMPDL3A, PCDHB14, XKR9, ITGB4, ANKRD65, STAC3, PPP1R3D, ANGPTL4, RAN, ZNF585A, HSD17B14, SKP1, FKBPL,
KIF24, DIP2C, WDR54, IMP3, COA1, VAPA, CAV1, PSMD12, SH3BP2

Decreased expression (106):
- JUNB (JunB proto-oncogene, AP-1 transcription factor subunit)
- FAABTP (fatty acid amide binding transmembrane protein)
- STYK1 (STY kinase 1)
- EMCN (endomucin)
- RSPH14 (radial spoke head 14 homolog)
- CLPSL1 (colipase like 1)
- MMP3 (matrix metallopeptidase 3)
- SHOX (SHOX homeobox)
- BMP4 (bone morphogenetic protein 4)
- PAG1 (phosphoprotein membrane anchor with glycosphingolipid microdomains 1)
- GPR82 (G protein-coupled receptor 82)
- FICD (FIC domain protein adenylyltransferase)
- KCNG2 (potassium voltage-gated channel modifier subfamily G member 2)
- TNFRSF19 (TNF receptor superfamily member 19)
- ALDH1A1 (aldehyde dehydrogenase 1 family member A1)
- DNAJC5G (DnaJ heat shock protein family (Hsp40) member C5 gamma)
- FGF23 (fibroblast growth factor 23)
- MAMSTR (MEF2 activating motif and SAP domain containing transcriptional regulator)
- PAX3 (paired box 3)
- TTPA (alpha tocopherol transfer protein)
- WEE2 (WEE2 oocyte meiosis inhibiting kinase)
- DENND6B (DENN domain containing 6B)
- KLHL35 (kelch like family member 35)
- MEP1B (meprin A subunit beta)
- DDX47 (DEAD-box helicase 47)
- BST1 (bone marrow stromal cell antigen 1)
- C22orf15 (chromosome 22 open reading frame 15)
- BAIAP3 (BAI1 associated protein 3)
- BCO2 (beta-carotene oxygenase 2)
- XK (X-linked Kx blood group antigen, Kell and VPS13A binding protein)
- TSLP (thymic stromal lymphopoietin)
- ISL1 (ISL LIM homeobox 1)
- PNLIPRP1 (pancreatic lipase related protein 1)
- ZFP92 (ZFP92 zinc finger protein)
- MARCHF10 (membrane associated ring-CH-type finger 10)
- INSYN2B (inhibitory synaptic factor family member 2B)
- LYPD1 (LY6/PLAUR domain containing 1)
- ZNF658 (zinc finger protein 658)
- FYB2 (FYN binding protein 2)
- OPTC (opticin)
- C17orf113 (chromosome 17 open reading frame 113)
- ADAM12 (ADAM metallopeptidase domain 12)
- PROC (protein C, inactivator of coagulation factors Va and VIIIa)
- TBC1D10C (TBC1 domain family member 10C)
- ADAM8 (ADAM metallopeptidase domain 8)
- TACR2 (tachykinin receptor 2)
- GOLGA6C (golgin A6 family member C)
- TOMM7 (translocase of outer mitochondrial membrane 7)
- TRIM54 (tripartite motif containing 54)
- OTUB2 (OTU deubiquitinase, ubiquitin aldehyde binding 2)
- TMEM62 (transmembrane protein 62)
- SUGP2 (SURP and G-patch domain containing 2)
- CD99L2 (CD99 molecule like 2)
- KLF9 (KLF transcription factor 9)
- NUP88 (nucleoporin 88)
- GLRA1 (glycine receptor alpha 1)
- ZNF311 (zinc finger protein 311)
- FGF20 (fibroblast growth factor 20)
- ENKD1 (enkurin domain containing 1)
- DHRS2 (dehydrogenase/reductase 2)
- PPP2R2C (protein phosphatase 2 regulatory subunit Bgamma)
- PPP6R1 (protein phosphatase 6 regulatory subunit 1)
- SUCLG1 (succinate-CoA ligase GDP/ADP-forming subunit alpha)
- SEMA3B (semaphorin 3B)
- ZNF670 (zinc finger protein 670)
- CKAP5 (cytoskeleton associated protein 5)
- CLDN6 (claudin 6)
- ADM5 (adrenomedullin 5 (putative))
- USP6 (ubiquitin specific peptidase 6)
- ERBB2 (erb-b2 receptor tyrosine kinase 2)
- SLC22A2 (solute carrier family 22 member 2)
- DNPEP (aspartyl aminopeptidase)
- TLCD2 (TLC domain containing 2)
- FOXO1 (forkhead box O1)
- ARL8B (ARF like GTPase 8B)
- TBL1X (transducin beta like 1 X-linked)
- COX6B2 (cytochrome c oxidase subunit 6B2)
- GCNT2 (glucosaminyl (N-acetyl) transferase 2 (I blood group))
- CAV2 (caveolin 2)
- CENPE (centromere protein E)
- FAS (Fas cell surface death receptor)
- SERINC1 (serine incorporator 1)
- GFRA1 (GDNF family receptor alpha 1)
- NOD1 (nucleotide binding oligomerization domain containing 1)
- PPP2R5B (protein phosphatase 2 regulatory subunit B'beta)
- ATP6V1E2 (ATPase H+ transporting V1 subunit E2)
- OSBPL3 (oxysterol binding protein like 3)
- RASA1 (RAS p21 protein activator 1)
- VARS1 (valyl-tRNA synthetase 1)
- FANCE (FA complementation group E)
- SPRING1 (SREBF pathway regulator in golgi 1)
- SIRAL1 (SIR2 antiphage like 1)
- MATR3 (matrin 3)
- SUGT1 (SGT1 assembly cochaperone of MIS12 kinetochore complex)
- DAB1 (DAB adaptor protein 1)
- DCAF10 (DDB1 and CUL4 associated factor 10)
- GNB1 (G protein subunit beta 1)
- DDX59 (DEAD-box helicase 59)
- CENPO (centromere protein O)
- AHSP (alpha hemoglobin stabilizing protein)
- SPMIP4 (sperm microtubule inner protein 4)
- UBP1 (upstream binding protein 1)
- ST8SIA5 (ST8 alpha-N-acetyl-neuraminide alpha-2,8-sialyltransferase 5)
- UBXN11 (UBX domain protein 11)
- ZYG11A (zyg-11 family member A, cell cycle regulator)
- CCNB1 (cyclin B1)
